Organism: Homo sapiens
Source: Harmonizome dataset LINCS L1000 CMAP Signatures of Differentially Expressed Genes for Small Molecules
Set type: small molecule perturbation
Association: gene-small molecule associations by differential expression of gene following small molecule perturbation
Measurement: gene expression by L1000 assay

Increased expression (71):
- 1060P11.3
- ABAT (4-aminobutyrate aminotransferase)
- ADAMTS1 (ADAM metallopeptidase with thrombospondin type 1 motif 1)
- AMFR (autocrine motility factor receptor)
- ANXA3 (annexin A3)
- APOA1 (apolipoprotein A1)
- APOA2 (apolipoprotein A2)
- ARHGAP29 (Rho GTPase activating protein 29)
- ATF1 (activating transcription factor 1)
- ATF3 (activating transcription factor 3)
- BEX1 (brain expressed X-linked 1)
- C1S (complement C1s)
- CCL20 (C-C motif chemokine ligand 20)
- CCN1 (cellular communication network factor 1)
- CCN2 (cellular communication network factor 2)
- CD99 (CD99 molecule (Xg blood group))
- CFI (complement factor I)
- CHIC2 (cysteine rich hydrophobic domain 2)
- CPM (carboxypeptidase M)
- CSRP2 (cysteine and glycine rich protein 2)
- CTSB (cathepsin B)
- CXCL8 (C-X-C motif chemokine ligand 8)
- DDX3Y (DEAD-box helicase 3 Y-linked)
- DKK1 (dickkopf Wnt signaling pathway inhibitor 1)
- DUSP1 (dual specificity phosphatase 1)
- DUSP6 (dual specificity phosphatase 6)
- EFNA1 (ephrin A1)
- EGR1 (early growth response 1)
- EIF1AY (eukaryotic translation initiation factor 1A Y-linked)
- ETS2 (ETS proto-oncogene 2, transcription factor)
- EXOSC4 (exosome component 4)
- FGB (fibrinogen beta chain)
- FGG (fibrinogen gamma chain)
- FKBP14 (FKBP prolyl isomerase 14)
- GABPB1 (GA binding protein transcription factor subunit beta 1)
- GADD45A (growth arrest and DNA damage inducible alpha)
- GADD45B (growth arrest and DNA damage inducible beta)
- GEM (GTP binding protein overexpressed in skeletal muscle)
- GPX3 (glutathione peroxidase 3)
- H1-0 (H1.0 linker histone)
- ID2 (inhibitor of DNA binding 2)
- IER3 (immediate early response 3)
- IGF2BP3 (insulin like growth factor 2 mRNA binding protein 3)
- JUND (JunD proto-oncogene, AP-1 transcription factor subunit)
- KLF9 (KLF transcription factor 9)
- MAFF (MAF bZIP transcription factor F)
- MSX1 (msh homeobox 1)
- MT1F (metallothionein 1F)
- NR2F2 (nuclear receptor subfamily 2 group F member 2)
- NR4A3 (nuclear receptor subfamily 4 group A member 3)
- PDP1 (pyruvate dehydrogenase phosphatase catalytic subunit 1)
- PHACTR2 (phosphatase and actin regulator 2)
- PLA2G2A (phospholipase A2 group IIA)
- PLOD2 (procollagen-lysine,2-oxoglutarate 5-dioxygenase 2)
- PSPH (phosphoserine phosphatase)
- PTGDS (prostaglandin D2 synthase)
- RCAN1 (regulator of calcineurin 1)
- RGS1 (regulator of G protein signaling 1)
- SELENOP (selenoprotein P)
- SERPINE1 (serpin family E member 1)
- SERPING1 (serpin family G member 1)
- SLC19A2 (solute carrier family 19 member 2)
- SLC2A3 (solute carrier family 2 member 3)
- SLC35F2 (solute carrier family 35 member F2)
- SLPI (secretory leukocyte peptidase inhibitor)
- SORD (sorbitol dehydrogenase)
- SOX9 (SRY-box transcription factor 9)
- SPRY1 (sprouty RTK signaling antagonist 1)
- STOM (stomatin)
- TFPI (tissue factor pathway inhibitor)
- TXNIP (thioredoxin interacting protein)

Decreased expression (40):
- ADA2 (adenosine deaminase 2)
- AKR1B10 (aldo-keto reductase family 1 member B10)
- AKR1C1 (aldo-keto reductase family 1 member C1)
- AKR1C2 (aldo-keto reductase family 1 member C2)
- ATP2A3 (ATPase sarcoplasmic/endoplasmic reticulum Ca2+ transporting 3)
- C6orf62 (chromosome 6 open reading frame 62)
- CCNB1 (cyclin B1)
- CCNF (cyclin F)
- CDC25B (cell division cycle 25B)
- CEP15 (centrosomal protein 15)
- CHGB (chromogranin B)
- COL3A1 (collagen type III alpha 1 chain)
- DNAJB1 (DnaJ heat shock protein family (Hsp40) member B1)
- FGL2 (fibrinogen like 2)
- GALNT3 (polypeptide N-acetylgalactosaminyltransferase 3)
- GAREM1 (GRB2 associated regulator of MAPK1 subtype 1)
- GJA1 (gap junction protein alpha 1)
- HSPA1A (heat shock protein family A (Hsp70) member 1A)
- HSPA6 (heat shock protein family A (Hsp70) member 6)
- HSPA8 (heat shock protein family A (Hsp70) member 8)
- HSPH1 (heat shock protein family H (Hsp110) member 1)
- IER5 (immediate early response 5)
- IGKC (immunoglobulin kappa constant)
- ITGB1BP1 (integrin subunit beta 1 binding protein 1)
- KLHL21 (kelch like family member 21)
- MMP12 (matrix metallopeptidase 12)
- OXA1L (OXA1L mitochondrial inner membrane insertase)
- PFN2 (profilin 2)
- PIP (prolactin induced protein)
- PRR7 (proline rich 7, synaptic)
- PSMB8 (proteasome 20S subunit beta 8)
- QPCT (glutaminyl-peptide cyclotransferase)
- SOX4 (SRY-box transcription factor 4)
- SPON1 (spondin 1)
- STARD7 (StAR related lipid transfer domain containing 7)
- TGFA (transforming growth factor alpha)
- TRIB2 (tribbles pseudokinase 2)
- TUBB2A (tubulin beta 2A class IIa)
- TXNDC9 (thioredoxin domain containing 9)
- ZIC1 (Zic family zinc finger 1)

Gene set: BRD-A34806832_-666_HEPG2_6.0_h_10.0_um
